Gene list: BRD-K09991945_GSK-3 Inhibitor II_A549_6.0_h_10.0_um
Species: Homo sapiens
Database: Harmonizome dataset LINCS L1000 CMAP Signatures of Differentially Expressed Genes for Small Molecules
Set type: small molecule perturbation
Association: gene-small molecule associations by differential expression of gene following small molecule perturbation
Measurement: gene expression by L1000 assay

Increased expression (79):
- DACH1 (dachshund family transcription factor 1)
- SPRED2 (sprouty related EVH1 domain containing 2)
- LAMP5 (lysosome associated membrane protein 5)
- HERPUD1 (homocysteine inducible ER protein with ubiquitin like domain 1)
- AARS1 (alanyl-tRNA synthetase 1)
- PYCR1 (pyrroline-5-carboxylate reductase 1)
- SLC5A6 (solute carrier family 5 member 6)
- ADIRF (adipogenesis regulatory factor)
- NNMT (nicotinamide N-methyltransferase)
- SLC39A8 (solute carrier family 39 member 8)
- SLC26A2 (solute carrier family 26 member 2)
- MT1E (metallothionein 1E)
- XBP1 (X-box binding protein 1)
- DDIT4 (DNA damage inducible transcript 4)
- SEL1L3 (SEL1L family member 3)
- PSMF1 (proteasome inhibitor subunit 1)
- GUSBP11 (GUSB pseudogene 11)
- HLA-DQA1 (major histocompatibility complex, class II, DQ alpha 1)
- XYLT1 (xylosyltransferase 1)
- SDC1 (syndecan 1)
- PSAT1 (phosphoserine aminotransferase 1)
- YARS1 (tyrosyl-tRNA synthetase 1)
- NUPR1 (nuclear protein 1, transcriptional regulator)
- IGFBP2 (insulin like growth factor binding protein 2)
- TRIB3 (tribbles pseudokinase 3)
- IGLV3-19 (immunoglobulin lambda variable 3-19)
- TM9SF3 (transmembrane 9 superfamily member 3)
- DEFB1 (defensin beta 1)
- TMPRSS3 (transmembrane serine protease 3)
- ASNS (asparagine synthetase (glutamine-hydrolyzing))
- INSIG1 (insulin induced gene 1)
- IGHM (immunoglobulin heavy constant mu)
- AZGP1 (alpha-2-glycoprotein 1, zinc-binding)
- IGKV4-1 (immunoglobulin kappa variable 4-1)
- CCL19 (C-C motif chemokine ligand 19)
- SLC7A11 (solute carrier family 7 member 11)
- CPD (carboxypeptidase D)
- GADD45B (growth arrest and DNA damage inducible beta)
- GUCY1A1 (guanylate cyclase 1 soluble subunit alpha 1)
- FXYD3 (FXYD domain containing ion transport regulator 3)
- GRB10 (growth factor receptor bound protein 10)
- ELOVL5 (ELOVL fatty acid elongase 5)
- RBCK1 (RANBP2-type and C3HC4-type zinc finger containing 1)
- GARS1 (glycyl-tRNA synthetase 1)
- IARS1 (isoleucyl-tRNA synthetase 1)
- CBS (cystathionine beta-synthase)
- PRSS8 (serine protease 8)
- SERPINE1 (serpin family E member 1)
- CYP4B1 (cytochrome P450 family 4 subfamily B member 1)
- PCK2 (phosphoenolpyruvate carboxykinase 2, mitochondrial)
- CDC42EP3 (CDC42 effector protein 3)
- SLC1A4 (solute carrier family 1 member 4)
- SLC7A1 (solute carrier family 7 member 1)
- STUB1 (STIP1 homology and U-box containing protein 1)
- TACSTD2 (tumor associated calcium signal transducer 2)
- PRUNE2 (prune homolog 2 with BCH domain)
- CSTA (cystatin A)
- PMAIP1 (phorbol-12-myristate-13-acetate-induced protein 1)
- TSC22D3 (TSC22 domain family member 3)
- ADAM10 (ADAM metallopeptidase domain 10)
- POU2AF1 (POU class 2 homeobox associating factor 1)
- FHL2 (four and a half LIM domains 2)
- IGLJ3 (immunoglobulin lambda joining 3)
- C6orf62 (chromosome 6 open reading frame 62)
- MLPH (melanophilin)
- IGKC (immunoglobulin kappa constant)
- APOD (apolipoprotein D)
- PLCB1 (phospholipase C beta 1)
- VEGFA (vascular endothelial growth factor A)
- JCHAIN (joining chain of multimeric IgA and IgM)
- ATF4 (activating transcription factor 4)
- IGL (immunoglobulin lambda locus)
- SYBU (syntabulin)
- PHGDH (phosphoglycerate dehydrogenase)
- WARS1 (tryptophanyl-tRNA synthetase 1)
- IGKV1-5 (immunoglobulin kappa variable 1-5)
- TARS1 (threonyl-tRNA synthetase 1)
- 1060P11.3
- CLIC4 (CLIC family member 4)

Decreased expression (25):
CADM1, CD36, CDKN1B, CLEC2B, CXCL8, DKK1, DMD, DPYD, F13A1, FST, GNAI1, GOLGA8A, HERC5, HLA-DPA1, HSPA1A, IGFBP5, LYZ, NTS, PI3, PKIA, PTHLH, RASA4, RGS2, RTN2, TIPARP
